Organism: Homo sapiens
Source: CM4AI KOLF21J CRISPRi Gene Perturbation Atlas, Harmonizome

Up-regulated genes (227):
A3GALT2, A4GNT, ACSM1, ADAMTSL5, AGR2, AKAP1, ANKRD30B, ANKRD34C, ANKRD44, ANXA2R, ARHGAP20, ARHGAP33, ARHGAP36, ARSH, ASCL3, ATG4A, ATP1A4, ATP2B1, BCLAF1, BTNL2, C17orf67, C19orf67, C8orf89, CALHM1, CAMK2A,
CAPN14, CCDC195, CCL3, CCL5, CFAP107, CFAP157, CFI, CHI3L2, CHN2, CLDN14, CLDN9, CLEC18B, CLTB, CNBD1, COX4I2, CRH, CROCC2, CSNK1D, CSTL1, CXCL13, CXCR2, CYP4A22, CYP4B1, CYSRT1, DCAF13,
DEFB108B, DGKQ, DHX58, DLK2, DYNLRB1, DYNLRB2, DYNLT4, EDC4, EDDM3B, ELOA2, ELOVL3, ERMN, ERVV-1, ERVV-2, F3, FAM161B, FGF7, FGR, FIBIN, FKBP1C, FKBP3, FKBP8, FOXA2, FUT3, FZD1,
GABPB1, GATA3, GBP2, GBX1, GCFC2, GDNF, GH2, GJB5, GOLGA6A, GPI, GPR20, GPR68, GSTT2, H2AP, H2BW2, H3-5, HIVEP1, HOATZ, HTR3B, HTRA4, IBTK, IFITM5, IRGM, KCNAB1, KCNJ11,
KCNK7, KCTD4, KL, KLHL35, KLRK1, KMT2B, KMT5A, LENEP, LITAFD, LMNB2, LONRF3, LRTM3, LST1, LTF, LYSMD1, LYZL1, MAGEB17, MAGED1, MAPRE1, METTL3, MILR1, MORN5, MOS, MRC1, MROH5,
MRPS12, MYO1G, NDRG1, NFILZ, NKAIN4, NLRP3, NLRP6, NOM1, NOTCH1, NPPB, NUTM2A, OLAH, OR2AJ1, OR2T8, OXCT1, PAFAH2, PARVG, PCDHB10, PDE7B, PDYN, PDZD9, PHOSPHO1, PKD2L1, PLEKHO1, PLGLB1,
PLIN1, PNMA5, POTEM, PPBP, PPP6R1, PRB1, PRDM12, PRG2, PRR29, PRSS55, PSD4, PTCRA, PTGER2, R3HDML, RNASE11, RNF151, RORC, RPL3, RSPH4A, RTL1, S100G, SAMD15, SERINC4, SERPINA11, SGCA,
SHOX2, SIGLEC15, SLC10A5, SLC18A1, SLC25A31, SLC25A41, SLC28A2, SLC36A2, SLC4A1, SLC6A17, SLC6A19, SLFN12L, SLITRK1, SMO, SPAST, SPATA31G1, SPATA31H1, SPDYE11, SPINK13, SPRR2A, SRGN, STAP1, SUMO3, TBATA, TBX5,
TCERG1L, TGFBRAP1, TGM5, TM4SF20, TMC7, TMEM119, TMEM121, TMEM132C, TMIGD2, TNS4, TP63, TRADD, TREML2, TSKS, TSPAN32, TSSK4, TVP23B, UGT2A1, UPK3A, VBP1, WDHD1, WFDC13, WT1, XKR3, ZAR1,
ZBED4, ZNF556

Silenced gene: GMPS
